# 90 Minutes Irradiation Nfkbia GSE158743 1

Organism: Homo sapiens
Source: Enrichr library RNAseq Automatic GEO Signatures Human
Set type: genes differentially expressed between conditions of a GEO RNA-seq study

Up-regulated or higher (250):
ABHD13, ACBD3, AEBP2, AEN, ALG10B, ANKRA2, ANKRD18B, ANKRD33B, ARC, ARID3A, ARL5B, ARPP19, ASAH2B, ATF3, B3GNT2, B3GNT5, BACH1, BBC3, BCL10, BHLHE40, BIRC3, BLZF1, BTG1, BTG2, BX004987.1,
C21orf91, C3orf52, CASD1, CCDC126, CCDC39, CCL2, CCNE2, CCNL1, CCNT1, CCNT2, CD83, CDC25A, CDKN1A, CENPQ, CGAS, CH507-42P11.8, CLDND1, CLK4, COQ10B, CPEB2, CR848007.2, CSF1, CSGALNACT2, CSRNP1, CXCL8,
DDX59, DENND2C, DEPP1, DNAJB9, DSEL, DUSP1, DUSP10, DUSP2, E2F3, EAF1, EFNB1, EGR4, EPHA2, ERO1B, ETS1, EXOC8, F3, FAM169A, FAM53C, FAS, FBXL3, FBXO22, FBXO28, FBXW7, FEM1B,
FEM1C, FOS, FOSB, FOXN2, FZD5, GADD45A, GCH1, GCLM, GDF15, GMFB, GNE, GPR87, GREB1, GRHL1, GRHL3, GXYLT1, HBEGF, HIC2, ID4, IER3, IL11, IL12A, IMPA1, INKA2, IRF1,
ITPRIP, JAG1, JUN, JUNB, KBTBD8, KCTD11, KIAA1586, KLHDC7A, KLHL15, KLHL28, KLRA1P, LACC1, LIN7C, LRATD1, LYPLA1, LZTS1, MAFF, MAP3K14, MCL1, MDM2, MED17, MEX3B, MFSD2A, MIER1, MTMR9,
MTX3, MXD1, N4BP3, NAB1, NANP, NBEAP1, NECTIN4, NFKBIA, NFKBIE, NIPAL1, NIPAL4, NKX3-1, NOCT, NOTCH1, NR4A1, NUAK2, NXT2, OSGIN2, PANK3, PAQR3, PARD6B, PCGF5, PELI1, PFKFB3, PGBD2,
PGGT1B, PIM1, PLK2, PLK3, PPM1D, PPP1R15B, PPTC7, PRKAB2, PRPF39, PTGS2, PTP4A1, PTX3, RAB21, RAB33B, RAP2C, RBM11, RBM48, RCL1, RHOB, RHOU, RHPN2, RNF103, RNF138, RNF19B, RP11-241F15.1,
RP11-611O2.3, RRAD, RRM2B, RUFY2, SACK1G, SDE2, SERPINB5, SERPINE1, SERTAD1, SESN1, SESN2, SGK1, SGPP1, SIK1, SIRT1, SLC19A2, SLC25A32, SLC30A1, SLC35A3, SLC36A4, SLC67A2, SNX16, SNX18P26, SNX18P3, SOCS4,
SOWAHC, SPOPL, SPTSSA, SPTY2D1, SRSF10, SS18L1, STK17A, STOM, SUSD6, TENT5A, TENT5C, TFEC, TGFA, TIFA, TIGAR, TIPARP, TMEM161B, TMEM170A, TMEM263, TMEM64, TMEM65, TMEM68, TNFAIP3, TNFRSF10B, TNFSF9,
TP53INP1, TRAF4, TRUB1, UBL3, UFM1, WDR43, WDR47, XPC, YOD1, ZBTB10, ZBTB34, ZBTB6, ZC3H12A, ZDHHC17, ZMAT3, ZNF195, ZNF256, ZNF28, ZNF367, ZNF441, ZNF468, ZNF529, ZNF654, ZNF697, ZNF79

Down-regulated or lower (250):
ABHD17AP6, ACTG1P17, ADGRD1, ADGRE5, ANKRD1, ARHGAP11A, ARHGEF39, ATOH8, ATP2C2, AURKA, AURKB, AXIN2, BANP, BMF, BMP4, BORA, BRD8, BTBD2, BUB1B, C11orf86, C14orf93, C19orf44, C1orf116, CASTOR1, CAVIN2,
CCDC8, CCNA2, CCNF, CCNO, CDC20, CDC25B, CDCA2, CDCA3, CDCA8, CDKN1B, CDKN2C, CDKN2D, CENPA, CENPVL1, CH17-431G21.1, CH17-53B9.2, COMMD3-BMI1, CROCCP4, CSTF1, CSTPP1, CXCR5, DAMA-236L13.20, DBF4, DBP, DDX10,
DHRS2, DNAJC30, DOLK, DPYSL2, DTX4, EFNA5, EHMT2, EPHX2, EPOR, ERCC2, EXD3, FAM110A, FAM181B, FAM78A, FBXO5, FZD2, GAB3, GLI4, GNB1L, GPR153, GPRC5A, GPSM2, GTF2IRD1, GTSE1, H2BC15,
H3P6, HAS2, HEXIM2, HJURP, HMGB1P8, HMX2, HOMEZ, HOXB13, HOXB5, HOXC11, HOXC4, HSPA1L, HTR1D, HTR2A, HYLS1, IGFL4, IL17RD, IRF2BPL, IRS1, ITGB1P1, JADE1, JADE2, KCTD21, KIF18A, KIF18B,
KIF20A, KIF22, KIFC1, KLF6, KMT5A, KNSTRN, KRI1, LARP4B, LBX2, LIPE, LMCD1, LNP1, LRIG3, LURAP1L, MEIS1, MIIP, MMACHC, MMP15, MN1, MSL3B, MTRNR2L1, MTRNR2L10, MVB12A, MXD3, MYCN,
NCOA5, NEK2, NF2, NKX3-2, NPRL3, OR7E38P, PAGR1, PATZ1, PCDH18, PCF11, PCIF1, PDE4B, PDK4, PGBD5, PHF23, PHLDA1, PIF1, PIK3R3, PIMREG, PLEKHA4, PLK1, PMEPA1, PPP1R10, PRICKLE1, PSRC1,
RACGAP1, RFX1, RFX2, RHBDD2, RHOF, RIMBP3, RIN2, RIOX1, RNASE1, RNF43, RP11-141O19.1, RP11-266L9.4, RPS29, RUMY1, RUMY2, RUMY3, RUMY4, SACK1D, SALL2, SALL4, SCAMP5, SCAP, SERTAD4, SIX5, SLC16A13,
SLC19A1, SLC1A3, SLC27A3, SLC29A2, SLC35F6, SLC45A3, SLC9A3P2, SLITRK6, SMARCAL1, SMIM10L2B, SNHG28, SOCS3, SOX12, SOX2, SOX4, SP8, SPDL1, SREBF1, STARD13, STARD8, SYT15, TAB1, TAF5, TBL2, TFAP4,
TFEB, TGIF1, TGIF2, THNSL1, TIGD2, TIGD5, TIPE1, TLCD2, TMEM138, TMEM179B, TMEM223, TMT1B, TNFRSF11B, TNK2, TPX2, TRIM46, TRIM69, TROAP, TSHZ1, TTK, TYSND1, TYW1, UBALD2, UBBP4, UBE2C,
USF1, USP51, VAT1, WBP1L, XYLT2, YPEL4, ZDHHC12, ZFP2, ZHX2, ZKSCAN3, ZNF114, ZNF165, ZNF174, ZNF346, ZNF467, ZNF503, ZNF511-PRAP1, ZNF546, ZNF691, ZNF703, ZNF775, ZNF792, ZSCAN2, ZSCAN26, ZSCAN31

Study: GSE158743
